Organism: Homo sapiens
Source: Enrichr library RNAseq Automatic GEO Signatures Human
Set type: genes differentially expressed between conditions of a GEO RNA-seq study

Up-regulated or higher (250):
ABHD5, ACP7, AGK, ALOXE3, AMOTL1, AMPD3, AP5Z1, ARG2, ARVCF, ATF4, ATG13, ATG16L2, ATOSB, ATP6V0A1, ATP6V1B2, ATP6V1F, ATP6V1G1, BAK1, BAX, BBC3, BCAR3, BCAT2, BCL2L1, BHLHE40, BIRC3,
BP-21264C1.1, BTG2, C19orf48P, C1orf198, C3orf52, CAMK2N1, CASP4, CBLB, CCNE1, CD68, CDK20, CDKN1A, CEBPB, CEP89, CERCAM, CH507-42P11.8, CHIC2, CIDECP1, CNPPD1, CNST, CNTNAP1, COG1, COQ10B, COX20, COX7A2L,
CREB3, CSF1, CYLD, CYSTM1, DDB2, DDIT3, DDR1, DEDD, DGKI, DOCK4, DOCK6, DPF2, DPH2, DRAM1, DUSP1, DUSP2, DUSP5, DUSP6, DUSP7, EEF2, EEIG1, EHD1, EIF1, EIF2B2, EIF4A2,
EIF6, EPHA2, FAM131A, FAS, FDXR, FEM1A, FKBP15, FLCN, FLG, FLOT1, FOXD1, FSTL3, G0S2, GADD45A, GDF15, GEM, GOLGA7, GPR137B, GREB1, H2BC12, H2BC12L, H2BC21, H4C8, HADHB, HECTD3,
HLA-A, HLA-B, HOXB9, HRH1, HSF1, HTRA2, ICAM1, IER3, IFRD1, IL32, IRAK2, IRGQ, ISG20L2, JUNB, KATNB1, KDM5B, KDM6B, KIAA1191, KRTAP2-3, LACTB, LAMA1, LAMB3, LIF, LPIN1, MAFF,
MAMDC4, MAP1LC3B2, MAPKBP1, MEST, MGLL, MICA, MIER2, MMP1, MMP3, MOK, MREG, MROH1, MT2A, MTHFR, MTURN, MXI1, MYBBP1A, MYC, NAGK, NFKB2, NFKBIA, NFKBIE, NFKBIZ, NKIRAS2, NRBP1,
ODC1, OPTN, OSTM1, PDP1, PER1, PFDN2, PGPEP1, PHLDA1, PHLDA3, PHPT1, PI4K2A, PLAU, PLCXD1, PLEKHB2, PLEKHM1, PLIN2, PLK2, PLK3, PLPPR2, PLXNB2, POLR3D, PPP1R15A, PPP1R3B, PPP2R5B, PRSS22,
PSAP, PSMB8, PTP4A1, PTPN1, RBM19, RELL2, RGS16, RGS2, RHOB, RHOF, RIOK3, RIPK2, RND3, RNF114, RNF123, RPS27L, RRM2B, RRP12, S100A11, SAT1, SBDSP1, SESN1, SESN2, SH3BP5L, SHISA5,
SIK1, SLC25A6, SLC2A3, SLC2A6, SLC35A2, SLC41A3, SLC43A2, SLCO5A1, SMIM3, SNHG32, SNX18P26, SPNS1, SPRY2, SPSB1, SRPRA, ST3GAL1, ST6GALNAC4, SUN3, TAF9, TAP1, TGIF1, TGM2, THG1L, TMEM198, TMEM231,
TMEM43, TMEM63B, TMEM67, TNFRSF10A, TNFRSF10B, TNFRSF10D, TNIP1, TP53INP1, TPRG1L, TSC22D3, TXNIP, TXNRD1, UAP1L1, UBXN11, UNG, UPP1, USP36, VGF, WWC1, YBX3, YRDC, ZCCHC3, ZMAT3, ZNF79, ZNF841

Down-regulated or lower (250):
UBE2H, SIRT1, STK39, SCARA3, DARS2, KIF20A, BRIP1, CEP55, KCNAB2, ERCC6L, GOLM2, ZBTB33, HACD3, BCL2L2, DDX1, LAPTM4A, IDH1, LMBRD1, CUL4B, KPNA4, RPL27A, TUBA1B, KIF5B, CDCA3, PBK,
PRDX3, AHSA1, SMAD3, CD164, STARD7, TMED9, CYB561, DLGAP5, SPAG5, PDZD11, CDK2, FAM168B, CDC25C, SKA1, SMAP1, MBNL3, SMARCA2, COPS4, SFT2D2, SPC24, TROAP, ESCO2, DHFR, NUF2, MEAF6,
CDKN2C, CBX4, BIRC5, MAP1LC3B, MPC2, ZNF117, SSR1, LAMP1, MAGT1, LIN54, RNF141, PPP2CB, MAN2A1, GSKIP, CDCA8, HSBP1, VKORC1L1, LRRCC1, MANEA, GINS1, GTPBP8, KLHDC10, ZDHHC20, MIS18BP1, BZW2,
CPAP, MINPP1, TMPO, STX6, KIF20B, SLC1A1, RMI1, HIRA, C3orf38, PABIR2, CEP120, CDCA7, UHRF1, SEC24D, FEN1, FUBP1, PLEKHA3, UBE2E1, GPX8, RACGAP1, CH17-264B6.4, SEC24A, ACTR2, SACM1L, GEN1,
MAD2L1, KIF15, NEK2, TACC3, DBF4B, NDC1, SMC1A, BUB1B, PSIP1, ASF1B, TRIM56, AK4, CKAP2, PLCB3, KRAS, WLS, ANLN, DPYSL2, H2AZ2, SNTA1, IPMK, RPE, CCNB1, PGM2, HPS3,
STMN1, ATP2B4, MCM10, CASP8, KBTBD2, HIBADH, PLK4, LRRC40, RBM12, MCM4, CHRNA5, PFN2, BNIP2, NCKAP1, IRAK4, UGT8, NUSAP1, DEK, NCAPD2, ARL5A, COP1, SPRED2, LBR, PEA15, CCNYL1,
PKD2, CMTM6, RANBP6, BLM, VIM, HEXB, BORA, KLHL9, HNRNPU, ASAH1, SLC16A2, POLA2, CCNH, WEE1, AURKA, RAD54B, NDE1, RNF170, ETV1, EXTL2, SELENOT, DEPDC1, CBX3, SLC35A1, NCAPG2,
BRCA1, CASP6, BRD3, RAD21, PALS2, RCN1, RAB8B, GTSE1, KIF4A, SLC39A14, KIFC1, COMMD2, ERO1A, ORC3, ASPH, DEPDC1B, CAV1, TMED8, AXL, RNF13, KBTBD6, SENP2, BMPR1A, GINS4, PLK1,
DDAH1, METAP2, TVP23B, DIMT1, PLEKHA2, YWHAZ, HOXA10, SGMS2, TTK, MBOAT2, SOCS5, GPR180, SGCB, SPIN4, STRADB, AASDHPPT, TIMELESS, KIF18B, NCAPH, PRC1, BUB1, JADE2, THAP12, PSRC1, POLR2M,
FMR1, SKP2, PARP1, MLEC, RECQL, TUBB4B, AC004381.6, GMNN, LRP8, UBXN2B, CENPF, ZMYM1, CELSR2, TMTC4, KNTC1, ESPL1, MOCOS, TCAF1, CENPI, TPX2, ZNF770, CYB5A, SLC5A6, MTBP, SGO2

Gene set: Major Determinant Mitotic Fate GSE68219 4
Study: GSE68219
